Set: MLLT10
Organism: Homo sapiens
Source: Harmonizome dataset CM4AI KOLF21J CRISPRi Gene Perturbation Atlas
Set type: gene perturbation
Association: gene-gene perturbation associations by differential expression of gene A following perturbation of gene B
Measurement: gene expression by RNA-seq
myeloid/lymphoid or mixed-lineage leukemia (trithorax homolog, Drosophila); translocated to, 10. This gene encodes a transcription factor and has been identified as a partner gene involved in several chromosomal rearrangements resulting in various leukemias. Multiple transcript variants encoding different isoforms have been found for this gene. [provided by RefSeq, Sep 2010] (NCBI Entrez Gene Database, 8028)

Increased expression (262):
HRH4, EBI3, ACSM1, DCLK3, NOXO1, MMP19, UTS2B, MOB3C, ZMYND12, GABRA4, CYS1, ATP13A4, KLK14, CHD5, TREH, FAM107A, BCL2L15, FXYD2, AZU1, TMEM81, DCAF12L2, RAD21L1, SEPTIN14, ENKUR, CIMIP7,
GDNF, PRDM7, DGAT2L6, BAIAP3, RASA4B, DLX4, ADAMTSL2, GLRA3, F2, CRIP1, SSTR5, TGFB3, GNAT3, NOTUM, MFAP4, RFPL3, TTLL9, HBZ, FAM81B, SNAI2, HOXB2, MAGEC3, CD34, PITX3, ASMTL,
ASCL2, PRSS22, MASTL, SLC10A6, EPHB3, LGALS4, LGALS9, CLEC14A, RNF39, TNFSF4, ITIH6, REP15, PRDM16, SLC30A2, LY6L, TAS1R2, PGA5, NR0B1, CCR3, GOLGA6L4, AXDND1, CLEC3A, PCDHB12, MAP1LC3C, ASIC5,
MLANA, GSTT4, NFIX, GNGT2, AVPR1A, MYH6, ACSL4, PROC, BDKRB1, GPR37L1, PTPRC, GDA, CABP4, CD163, MILR1, MYPN, HGF, RUNDC3B, PEAR1, SLC25A45, LRRC56, IGFL4, SDR9C7, SYCP2, WEE2,
PIGZ, XPNPEP2, OR5P3, LAPTM5, NAPSA, MERTK, SCGN, PAX6, GABRR1, CTXN2, EBF4, CALR3, CHRNA1, SPATA9, CWH43, GNA15, PLSCR2, ABCB1, APOH, CYBB, CNBD2, SMYD1, ANKRD53, CMTM2, IL9R,
PLA2G4F, SPAG11A, DNAJB13, CFI, PRM2, WFDC8, SERPINA5, ADAM2, CRHR1, IRGM, SLC6A17, CD53, KLF4, TAS2R50, OR56A4, CSTA, AQP7, CRYBB2, TTC16, NANOGNB, CYP2A6, SSC5D, PRSS33, GPR62, OR1B1,
FAIM2, CLCNKA, LRRC31, LGALS12, PIK3R6, BCAS1, LRRC74A, LGALS14, TMPRSS12, C22orf23, ANGPTL7, GOLGA8H, VMO1, DRC1, PADI4, SDSL, POU4F1, ERVV-2, CALHM3, LRRC25, CASQ1, CARD6, TBC1D26, AZIN2, KMO,
AGR3, ARL11, PENK, DAW1, SOSTDC1, PRND, RERGL, GLT6D1, RNF224, MMP2, CHRM1, CHRM4, GH1, GUCA1B, CKMT1B, QTMAN, HCN3, TMT1B, TSHZ3, TSEN15, RAB5IF, TOMM20, TCP11L1, SGCD, ASB14,
BMP8B, GPHA2, ANGPTL2, FUT4, ENTREP1, IDO2, LTBP2, PLAAT3, ZNF613, CAND1, PLOD2, NPIPB13, CDC50A, XPO6, LENG1, PRKAB1, BRINP2, STMN2, CCDC194, CCDC18, ELMO1, TLNRD1, RIPOR3, NR3C2, OSMR,
ZNF438, ERRFI1, PRPF31, HTATSF1, NUP214, TMEM63C, ANXA5, ZNF768, IQCH, POLM, CDC42BPG, TECPR2, PCDH11X, POP7, MDGA2, LRRC27, DACH1, PCNX2, UBR4, SEPTIN4, SYT9, FBXW9, ODAD3, FOSL2, GEMIN5,
IFT22, ZMAT3, EFEMP2, MARCHF9, WDR18, MTFP1, ST8SIA3, DNAJB4, SMC2, SGO2, RASEF, STK39

Decreased expression (120):
FAM163B MLLT10 SERPINI2 TSSK3 RPL10A RNPEPL1 RPS3A OXA1L DRC2 CEACAM19 SNU13 GPR162 PDLIM1 STIP1 SDCCAG8 BRI3 MTNR1A CRABP1 MFSD1 RPL32 GPRASP1 TMEM215 BTBD16 CSMD3 ISLR2
OR2B6 TCP11L2 DNAH2 SPOCD1 LONRF2 PAX5 PISD SHISA7 FCRL5 FGF18 EEF1AKMT3 DPRX PYGO2 SPACDR GNB1L PAGE4 POU2F3 HLA-G PRSS53 FCGBP CRLF2 MAPK15 TLR5 CACNG2 AMH
LMNTD2 SERPINB1 B3GALT1 NUFIP2 CLCN1 CLSTN2 CCDC142 ZNF407 MRPL38 SNRPN OGG1 MYO1C PLEKHM2 TRAPPC2L ZNF75D RETREG3 ADAT2 SHISA9 PCDHB3 NDUFA13 WDR59 CIB2 ZNF792 AFF2 MLH3
PYGB HMGN3 PLXDC2 GMPPB SLC35A1 NR1H2 ECHS1 ERI2 NPR1 ATG4C RFX3 ATP11C ASAP3 C3orf49 STPG1 DBF4 SF3B2 PSMG1 TMEM126B RPS2 KIRREL2 RELL1 PPP1R37 KCNMB4 RC3H2
LRRC49 RPUSD4 PIP4K2C ATP6V1E1 SH3KBP1 AGAP9 SMN1 FEM1B CTTNBP2NL FADS3 CEP164 FBXO31 DCUN1D3 LDHB CEBPB PHETA2 SLC11A2 CAMSAP3 SRP19 UBL7
